Organism: Homo sapiens
Source: Enrichr library LINCS L1000 Ligand Perturbations
Set type: genes differentially expressed after treatment with a ligand
Resource: https://clue.io/

Up-regulated or higher (154):
SPHK1, FN1, SOX9, USP7, THBS1, GDF15, PTGER4, AKIRIN1, EGR2, BTG3, ARMCX2, SERPINE1, TACSTD2, TYMS, JMJD6, SRGN, LIF, FASTKD5, CCNB2, CREM, PLSCR1, BTG2, HEY1, APLP2, LEFTY1,
VEGFA, CSGALNACT2, NR4A1, TNFRSF12A, EGR3, CRYBG1, MCL1, NR4A3, CDKN1A, SPRY4, JUN, PLCB1, CSE1L, TGFA, ID4, IFI44L, CCND1, ADAMTS1, EDN1, DLK1, DTL, SCNN1A, FZD6, RGS1, CAMK2N1,
UAP1, SGK1, PLAUR, JAG1, PPM1D, MAFF, ATP2B1, RRM2, HES1, KLF4, IER2, BHLHE40, KLHDC2, ZFP36, MT1E, MYC, SLC16A6, NPC1, EIF5A, SH2B3, HAS2, CDCA4, DPM1, CASP2, GNAS,
MEOX2, STK38L, GEM, IER3, ATF3, PLEKHJ1, HBEGF, PDGFA, DLD, KLF10, PHLDA2, EGR1, DIRAS3, MTF2, TBX2, STC1, ATF1, DUSP2, SIK1, BCL10, FOSL1, DUSP5, YRDC, GINS1, PHLDA1,
IFIT5, DUSP6, CENPU, RBBP8, HNMT, THBD, SDC4, NEDD9, TRIB1, DUSP1, KCNJ15, RPL31, KRT14, JUNB, DNAJB1, TMEFF1, PCNA, FOSB, MAGEA3, TOP1, COL3A1, IFIT1, PDE4B, NPTX2, PLAT,
NPTX1, TSPAN12, FOS, RCAN1, IFI44, ZNF331, MXRA7, RGS4, CLDN10, PMAIP1, TNFAIP6, PTP4A1, MET, EMP1, RNF138, RGCC, GOLT1B, NRIP1, GNAQ, AREG, CASP10, CORO1A, CCNE1, PTGS2, SLC20A1,
TFPI2, NR4A2, CX3CL1, ZNF43

Down-regulated or lower (156):
ABLIM1, ACAT2, AEBP1, AGT, AKR1B10, AKR7A2, ALDH1A1, ALDH2, ALDH3A1, ANTKMT, ANXA4, AP2B1, APLP1, APOD, ASPN, ATP6V1D, BAMBI, BEX1, BTN3A2, C1RL, CALD1, CAPZB, CAT, CBX5, CD24,
CD59, CD81, CDKN1C, CEACAM6, CES1, CHGB, CHI3L2, CILP, CITED2, CNDP2, CNPY3, COL10A1, COL11A1, COL4A5, COL5A2, CST1, CXCL12, CXCL5, CYP3A5, DAAM2, DACT1, DALRD3, DBI, DDIT4, DDX17,
DHCR7, DUSP22, EBNA1BP2, EFHD1, ELN, EML3, ETNPPL, EZR, F12, FADS2, FARP1, FKBP10, GABPB1-IT1, GADD45B, GLUL, GPATCH8, GPX2, HACD1, HACD3, HCFC1R1, HEPH, HLA-DQA1, IFRD2, IGFBP2, INHBB,
ITPKB, KIF5C, KRT7, LAMB1, LAMP1, LAMP5, LEF1, LGALS4, LRRC15, MAFB, MAGED1, MAP4, MAP7, MCOLN1, METRN, MFAP5, MMP11, NACC2, NBL1, NDRG2, NDRG4, NEAT1, NFKBIA, NUPR1, PAWR,
PBXIP1, PDLIM1, PDLIM5, PEG10, PIK3IP1, PIR, PON2, PON3, PRELP, PRKACB, PRODH, PRR7, PURA, RAD23B, RALB, RALGDS, RARRES1, RARRES2, RBPMS, RELN, RIMS3, RNF167, RUFY3, S100A7, S100A8,
S100P, SCD, SFRP4, SLC1A3, SLC27A2, SLC46A3, SLC75A1, SOX4, SPINT2, SPON2, ST6GAL1, TBCB, TCN1, TFF1, TFF3, THAP11, TM4SF4, TM7SF2, TMEM14A, TNFAIP2, TNIK, TPD52L1, TPP1, TTC39A, TULP4,
VGLL4, VPS51, VSNL1, YIF1A, ZBTB18, ZBTB20

Gene list: HBEGF-HS578T
